Organism: Homo sapiens
Source: CM4AI KOLF21J CRISPRi Gene Perturbation Atlas, Harmonizome

Up-regulated genes (278):
ROBO4, ADAMDEC1, VSTM2L, INSR, RNF112, GDA, SMCO1, SSX3, ORM2, KIAA1217, CISH, SPRED2, PLEKHG5, CYP4F8, BHMT2, CH25H, CDPF1, NLRP9, CHST5, ENDOV, OOSP3, ITK, NTSR2, OXT, CPA1,
NPAP1, CHRM1, GLB1L3, SIAH3, FOXL2NB, MISP, TCEA3, DAB1, RASGEF1B, LRRC49, SLC26A9, UBE2J1, ABHD8, DDA1, CRTAM, HTR3C, KNG1, SLC4A11, TPPP2, PRB4, LYPD5, DRD5, OR2A12, RSRC1, FXYD3,
SPHK1, TPBGL, SCGN, DBX2, CEACAM16, RHCG, TCERG1, POF1B, SLC27A2, TNFSF18, SELL, ZNF460, ABHD17A, TRIM72, RMI1, VPS54, PCTP, DMBX1, RGPD5, SLC25A39, CD79A, HELLS, AKR1B15, C1QTNF9B, CBX6,
UVSSA, GMFG, VSTM5, S100A1, HES4, GP1BA, WFDC8, LAMC2, SPINK1, CSAG2, HTR3E, GNG10, CFAP52, C1orf162, ASB13, BDKRB2, LGALS14, FOSB, VPREB3, PAX6, CTAGE9, SLC51B, OR8G5, ART1, GEMIN4,
INSL6, ARMCX5, ARMC12, OR1F1, BTNL3, SGCZ, MBD4, RAB18, CCDC27, ACSM1, OR2T8, PNPLA1, HBZ, MLC1, FABP9, FAM90A1, CEBPE, ATMIN, PIR, INHBA, SIAH2, GCM2, SAMD9, C10orf67, PLEKHG7,
KLF2, CLEC14A, ZMYND15, SLC9A2, CLCA4, METTL3, UPK3BL1, TCIM, INPP4A, MYH1, CD69, CASQ2, PCDHA8, HPCA, MEOX1, SPMAP1, CIAO1, APOC4, PTX3, ZBTB6, PHF24, CYP2W1, SLC46A2, UBE2A, RFX6,
MAP3K15, TAF9B, GABRA6, KCNH2, LOC124906010, XAF1, CCDC154, CECR2, H4C15, CDSN, CFHR3, RUFY4, MED27, IL19, CLDN23, ACP7, HOMER3, GABRB1, LARS1, CENPC, H2BC1, GOSR2, RNF113B, ANKRD53, ARHGAP20,
MCHR2, TMPRSS11E, ADAM20, SFTPB, DSG4, CPZ, MT1F, TM4SF20, SP7, C11orf42, AGTR1, CNPY4, AMIGO1, ENTHD1, ROM1, KBTBD11, CMPK2, CFAP299, AXIN2, LRRC25, TEX35, TCP1, MROH5, RUNX3, LTF,
PSCA, YIPF7, SMPX, KLHL41, LRRC56, PRR20G, CHAD, CRHR1, SH3GLB2, LRRC63, LTB4R, CERKL, CCDC13, SYCP2, IPO8, ADAMTSL5, KCNN4, TLE6, TGM5, NPIPB2, KANSL2, TEX52, MBLAC1, CTXND1, MS4A12,
FNDC11, CELF3, PIWIL4, RBM4B, IRF5, S100B, NDRG4, MPG, CD160, REEP4, EPGN, LMO3, DLL4, GPR37L1, TRIM7, PVRIG, UNK, IL18R1, OR14A16, GJB1, SPX, CEACAM21, SH3GL2, SPINK13, DNAH2,
EIF2S3B, RHOXF2, TSLIG2, TBX6, ZNF703, GPT, CARNS1, PDE6G, DNAJB7, AP1B1, PODN, CFB, EPOP, ASIC5, SSTR5, GZMM, KLK5, LOC124904542, ANK2, MRC2, HLX, GPC2, KLK11, LYNX1, NPIPA7,
KRT15, TMPRSS6, PIGC

Silenced gene: ZNF267
